Pyridoxine (hydrochloride)_CHP-212
Homo sapiens, Harmonizome dataset Tahoe Therapeutics Tahoe 100M Perturbation Atlas

Pyridoxine (hydrochloride) perturbation in CHP-212 cell line (Tahoe Therapeutics)

Set type: drug perturbation
Association: gene-drug perturbation associations by differential expression of gene following drug perturbation
Measurement: gene expression by RNA-seq

Increased expression (100):
- SYT1 (synaptotagmin 1)
- FMN1 (formin 1)
- PTPRD (protein tyrosine phosphatase receptor type D)
- VCL (vinculin)
- LINGO2 (leucine rich repeat and Ig domain containing 2)
- THBS1 (thrombospondin 1)
- VMP1 (vacuole membrane protein 1)
- TPST1 (tyrosylprotein sulfotransferase 1)
- PLPP1 (phospholipid phosphatase 1)
- DNM3 (dynamin 3)
- MEIS2 (Meis homeobox 2)
- RIGI (RNA sensor RIG-I)
- SCN9A (sodium voltage-gated channel alpha subunit 9)
- DST (dystonin)
- PDE10A (phosphodiesterase 10A)
- LRFN5 (leucine rich repeat and fibronectin type III domain containing 5)
- LGR5 (leucine rich repeat containing G protein-coupled receptor 5)
- ADGRB3 (adhesion G protein-coupled receptor B3)
- STK38L (serine/threonine kinase 38 like)
- PLCB1 (phospholipase C beta 1)
- AUTS2 (activator of transcription and developmental regulator AUTS2)
- TLE4 (TLE family member 4, transcriptional corepressor)
- PCDH7 (protocadherin 7)
- STAT3 (signal transducer and activator of transcription 3)
- PDE4D (phosphodiesterase 4D)
- RNF213 (ring finger protein 213)
- BPTF (bromodomain PHD finger transcription factor)
- MYCN (MYCN proto-oncogene, bHLH transcription factor)
- FNDC3A (fibronectin type III domain containing 3A)
- SIK2 (salt inducible kinase 2)
- ZSWIM6 (zinc finger SWIM-type containing 6)
- PCDH15 (protocadherin related 15)
- GLCCI1 (glucocorticoid induced 1)
- PTPRK (protein tyrosine phosphatase receptor type K)
- STAT1 (signal transducer and activator of transcription 1)
- RALYL (RALY RNA binding protein like)
- RASSF8 (Ras association domain family member 8)
- MAPK10 (mitogen-activated protein kinase 10)
- ARID5B (AT-rich interaction domain 5B)
- NR4A3 (nuclear receptor subfamily 4 group A member 3)
- IMMP2L (inner mitochondrial membrane peptidase subunit 2)
- NCAM2 (neural cell adhesion molecule 2)
- CHD9 (chromodomain helicase DNA binding protein 9)
- FAM107B (family with sequence similarity 107 member B)
- FER (FER tyrosine kinase)
- RAD51B (RAD51 paralog B)
- UNC5C (unc-5 netrin receptor C)
- FRMD6 (FERM domain containing 6)
- KCNT2 (potassium sodium-activated channel subfamily T member 2)
- IGFBP3 (insulin like growth factor binding protein 3)
- NRP1 (neuropilin 1)
- ST6GALNAC3 (ST6 N-acetylgalactosaminide alpha-2,6-sialyltransferase 3)
- NALF1 (NALCN channel auxiliary factor 1)
- ARHGAP24 (Rho GTPase activating protein 24)
- SLIT2 (slit guidance ligand 2)
- TNFRSF19 (TNF receptor superfamily member 19)
- MAP1B (microtubule associated protein 1B)
- EXOC4 (exocyst complex component 4)
- ANTXR1 (ANTXR cell adhesion molecule 1)
- PDE3A (phosphodiesterase 3A)
- ITPR2 (inositol 1,4,5-trisphosphate receptor type 2)
- PACS1 (phosphofurin acidic cluster sorting protein 1)
- LRBA (LPS responsive beige-like anchor protein)
- SVIL (supervillin)
- ADAMTS1 (ADAM metallopeptidase with thrombospondin type 1 motif 1)
- SENP6 (SUMO specific peptidase 6)
- CDH10 (cadherin 10)
- GAB2 (GRB2 associated binding protein 2)
- CEMIP (cell migration inducing hyaluronidase 1)
- DUSP10 (dual specificity phosphatase 10)
- ADAMTS9 (ADAM metallopeptidase with thrombospondin type 1 motif 9)
- EPHA7 (EPH receptor A7)
- EEF2 (eukaryotic translation elongation factor 2)
- TRPS1 (transcriptional repressor GATA binding 1)
- MAP3K1 (mitogen-activated protein kinase kinase kinase 1)
- SRRM2 (serine/arginine repetitive matrix 2)
- CACNA2D1 (calcium voltage-gated channel auxiliary subunit alpha2delta 1)
- HAND2 (heart and neural crest derivatives expressed 2)
- MAN1A1 (mannosidase alpha class 1A member 1)
- CTNNB1 (catenin beta 1)
- PTPRE (protein tyrosine phosphatase receptor type E)
- HNRNPC (heterogeneous nuclear ribonucleoprotein C)
- TNRC6C (trinucleotide repeat containing adaptor 6C)
- FGF14 (fibroblast growth factor 14)
- ASPM (assembly factor for spindle microtubules)
- ITPRID2 (ITPR interacting domain containing 2)
- DIAPH2 (diaphanous related formin 2)
- EPC2 (enhancer of polycomb 2)
- DDX60L (DExD/H-box 60 like)
- GNG2 (G protein subunit gamma 2)
- HDX (highly divergent homeobox)
- PHF14 (PHD finger protein 14)
- PRKCA (protein kinase C alpha)
- LRRC7 (leucine rich repeat containing 7)
- METTL15 (methyltransferase 15, mitochondrial 12S rRNA N4-cytidine)
- ZNF804A (zinc finger protein 804A)
- RNF144A (ring finger protein 144A)
- PTEN (phosphatase and tensin homolog)
- RUNX1T1 (RUNX1 partner transcriptional co-repressor 1)
- PLAGL1 (PLAG1 like zinc finger 1)

Decreased expression (100):
- DDX1 (DEAD-box helicase 1)
- PTMA (prothymosin alpha)
- NRG1 (neuregulin 1)
- VIM (vimentin)
- HSP90B1 (heat shock protein 90 beta family member 1)
- RPS6 (ribosomal protein S6)
- RPLP1 (ribosomal protein lateral stalk subunit P1)
- RPL23 (ribosomal protein L23)
- GAPDH (glyceraldehyde-3-phosphate dehydrogenase)
- RPL35A (ribosomal protein L35a)
- AKAP12 (A-kinase anchoring protein 12)
- HSP90AA1 (heat shock protein 90 alpha family class A member 1)
- ACTG1 (actin gamma 1)
- COL1A1 (collagen type I alpha 1 chain)
- RPS24 (ribosomal protein S24)
- RPL34 (ribosomal protein L34)
- HSPA5 (heat shock protein family A (Hsp70) member 5)
- GULP1 (GULP PTB domain containing engulfment adaptor 1)
- PABPC1 (poly(A) binding protein cytoplasmic 1)
- TPT1 (tumor protein, translationally-controlled 1)
- EXT1 (exostosin glycosyltransferase 1)
- LPIN1 (lipin 1)
- HIP1 (huntingtin interacting protein 1)
- TMSB10 (thymosin beta 10)
- KPNB1 (karyopherin subunit beta 1)
- COL3A1 (collagen type III alpha 1 chain)
- WDR45B (WD repeat domain 45B)
- RPL19 (ribosomal protein L19)
- HSPD1 (heat shock protein family D (Hsp60) member 1)
- GOLGA4 (golgin A4)
- P4HB (prolyl 4-hydroxylase subunit beta)
- MSI2 (musashi RNA binding protein 2)
- RPL26 (ribosomal protein L26)
- RBPJ (recombination signal binding protein for immunoglobulin kappa J region)
- MEF2A (myocyte enhancer factor 2A)
- H3-3B (H3.3 histone B)
- EIF1 (eukaryotic translation initiation factor 1)
- SEPTIN9 (septin 9)
- RPL37A (ribosomal protein L37a)
- NUCKS1 (nuclear casein kinase and cyclin dependent kinase substrate 1)
- HELZ (helicase with zinc finger)
- PLAT (plasminogen activator, tissue type)
- RPL12 (ribosomal protein L12)
- RPS19 (ribosomal protein S19)
- B2M (beta-2-microglobulin)
- TAF1D (TATA-box binding protein associated factor, RNA polymerase I subunit D)
- RPL38 (ribosomal protein L38)
- RPL36 (ribosomal protein L36)
- FTL (ferritin light chain)
- RPS3 (ribosomal protein S3)
- SPAG9 (sperm associated antigen 9)
- EIF5B (eukaryotic translation initiation factor 5B)
- SLC25A37 (solute carrier family 25 member 37)
- PKM (pyruvate kinase M1/2)
- MAML2 (mastermind like transcriptional coactivator 2)
- TOMM20 (translocase of outer mitochondrial membrane 20)
- NME2 (NME/NM23 nucleoside diphosphate kinase 2)
- S100A9 (S100 calcium binding protein A9)
- ARID4B (AT-rich interaction domain 4B)
- CCND1 (cyclin D1)
- RAB1A (RAB1A, member RAS oncogene family)
- RPS21 (ribosomal protein S21)
- RPS27 (ribosomal protein S27)
- GNAS (GNAS complex locus)
- RPS11 (ribosomal protein S11)
- RPLP0 (ribosomal protein lateral stalk subunit P0)
- ASH1L (ASH1 like histone lysine methyltransferase)
- BIRC6 (baculoviral IAP repeat containing 6)
- ST13 (ST13 Hsp70 interacting protein)
- RPS14 (ribosomal protein S14)
- NDRG1 (N-myc downstream regulated 1)
- REV3L (REV3 like, DNA directed polymerase zeta catalytic subunit)
- DDX17 (DEAD-box helicase 17)
- DTNA (dystrobrevin alpha)
- RPS23 (ribosomal protein S23)
- TRIB2 (tribbles pseudokinase 2)
- PARD3 (par-3 family cell polarity regulator)
- CRABP2 (cellular retinoic acid binding protein 2)
- DCAF7 (DDB1 and CUL4 associated factor 7)
- RPL31 (ribosomal protein L31)
- ACBD3 (acyl-CoA binding domain containing 3)
- DDIT4 (DNA damage inducible transcript 4)
- DDX5 (DEAD-box helicase 5)
- LMNA (lamin A/C)
- MARCKS (myristoylated alanine rich protein kinase C substrate)
- EIF3A (eukaryotic translation initiation factor 3 subunit A)
- SCD (stearoyl-CoA desaturase)
- RPS12 (ribosomal protein S12)
- IGFBP4 (insulin like growth factor binding protein 4)
- PRRC2C (proline rich coiled-coil 2C)
- EIF4A1 (eukaryotic translation initiation factor 4A1)
- COPA (coat protein complex I subunit alpha)
- NRIP1 (nuclear receptor interacting protein 1)
- RPL32 (ribosomal protein L32)
- RBM25 (RNA binding motif protein 25)
- GCC2 (GRIP and coiled-coil domain containing 2)
- GBE1 (1,4-alpha-glucan branching enzyme 1)
- LDHA (lactate dehydrogenase A)
- NAP1L1 (nucleosome assembly protein 1 like 1)
- RPS16 (ribosomal protein S16)
